CPC014 HCC515 6H-BRD-K51998148-10.0
Homo sapiens, Enrichr library LINCS L1000 Chem Pert

Set type: genes differentially expressed after treatment with a drug or compound
Resource: https://clue.io/

Up-regulated or higher (65):
- RASGRP2 (RAS guanyl releasing protein 2)
- COL4A3 (collagen type IV alpha 3 chain)
- ESR1 (estrogen receptor 1)
- IGF1R (insulin like growth factor 1 receptor)
- EEF1D (eukaryotic translation elongation factor 1 delta)
- PLPBP (pyridoxal phosphate binding protein)
- DGCR6L (DiGeorge syndrome critical region gene 6 like)
- ECEL1 (endothelin converting enzyme like 1)
- PRLH (prolactin releasing hormone)
- ASF1A (anti-silencing function 1A histone chaperone)
- PLGRKT (plasminogen receptor with a C-terminal lysine)
- CA6 (carbonic anhydrase 6)
- MTHFD2 (methylenetetrahydrofolate dehydrogenase (NADP+ dependent) 2, methenyltetrahydrofolate cyclohydrolase)
- CRTAP (cartilage associated protein)
- BTBD3 (BTB domain containing 3)
- NRG1 (neuregulin 1)
- CAMK2B (calcium/calmodulin dependent protein kinase II beta)
- CD4 (CD4 molecule)
- CEP104 (centrosomal protein 104)
- PRY (PTPN13 like Y-linked)
- ARID4B (AT-rich interaction domain 4B)
- LOC100508797
- H2BC8 (H2B clustered histone 8)
- OLFML2B (olfactomedin like 2B)
- OGFOD3 (2-oxoglutarate and iron dependent oxygenase domain containing 3)
- CSNK1A1 (casein kinase 1 alpha 1)
- ZBTB3 (zinc finger and BTB domain containing 3)
- OR7C1 (olfactory receptor family 7 subfamily C member 1)
- NOX4 (NADPH oxidase 4)
- CALU (calumenin)
- BCL6 (BCL6 transcription repressor)
- TM4SF1 (transmembrane 4 L six family member 1)
- TCP11L1 (t-complex 11 like 1)
- XK (X-linked Kx blood group antigen, Kell and VPS13A binding protein)
- PTPN21 (protein tyrosine phosphatase non-receptor type 21)
- ALDH4A1 (aldehyde dehydrogenase 4 family member A1)
- KCND3 (potassium voltage-gated channel subfamily D member 3)
- NBR1 (NBR1 autophagy cargo receptor)
- JAG1 (jagged canonical Notch ligand 1)
- TAPBPL (TAP binding protein like)
- TRAM2 (translocation associated membrane protein 2)
- MAP2K2 (mitogen-activated protein kinase kinase 2)
- DUSP3 (dual specificity phosphatase 3)
- DEFB1 (defensin beta 1)
- DNMT1 (DNA methyltransferase 1)
- DDB2 (damage specific DNA binding protein 2)
- ACTB (actin beta)
- GAS8-AS1 (GAS8 antisense RNA 1)
- MARS1 (methionyl-tRNA synthetase 1)
- HAVCR1 (hepatitis A virus cellular receptor 1)
- ANGPT2 (angiopoietin 2)
- DDAH2 (DDAH family member 2, ADMA-independent)
- CCDC81 (coiled-coil domain containing 81)
- OR2J3 (olfactory receptor family 2 subfamily J member 3)
- PPP1R14B (protein phosphatase 1 regulatory inhibitor subunit 14B)
- MFNG (MFNG O-fucosylpeptide 3-beta-N-acetylglucosaminyltransferase)
- GAPDH (glyceraldehyde-3-phosphate dehydrogenase)
- INF2 (inverted formin 2)
- MEIS3P1 (Meis homeobox 3 pseudogene 1)
- ADSS2 (adenylosuccinate synthase 2)
- DOCK9 (dedicator of cytokinesis 9)
- NCR3 (natural cytotoxicity triggering receptor 3)
- CDK10 (cyclin dependent kinase 10)
- IGFBP1 (insulin like growth factor binding protein 1)
- KAT7 (lysine acetyltransferase 7)

Down-regulated or lower (63):
- KIF14 (kinesin family member 14)
- ACSBG1 (acyl-CoA synthetase bubblegum family member 1)
- RTN2 (reticulon 2)
- CASP10 (caspase 10)
- CEP135 (centrosomal protein 135)
- SZRD1 (SUZ RNA binding domain containing 1)
- NQO1 (NAD(P)H quinone dehydrogenase 1)
- RBCK1 (RANBP2-type and C3HC4-type zinc finger containing 1)
- C1QB (complement C1q B chain)
- CACNG5 (calcium voltage-gated channel auxiliary subunit gamma 5)
- ARHGAP22 (Rho GTPase activating protein 22)
- EDA (ectodysplasin A)
- FASTKD5 (FASTK mitochondrial RNA regulator 5)
- ATG3 (autophagy related 3)
- HNRNPH3 (heterogeneous nuclear ribonucleoprotein H3)
- ABCF2 (ATP binding cassette subfamily F member 2)
- AK2 (adenylate kinase 2)
- ARPP19 (cAMP regulated phosphoprotein 19)
- HHEX (hematopoietically expressed homeobox)
- CLCA1 (chloride channel accessory 1)
- ATP2B1 (ATPase plasma membrane Ca2+ transporting 1)
- GOLGB1 (golgin B1)
- ETHE1 (ETHE1 persulfide dioxygenase)
- SH3BP5 (SH3 domain binding protein 5)
- COL8A1 (collagen type VIII alpha 1 chain)
- FAM53B (family with sequence similarity 53 member B)
- CEP85 (centrosomal protein 85)
- CLEC7A (C-type lectin domain containing 7A)
- SHB (SH2 domain containing adaptor protein B)
- CD8A (CD8 subunit alpha)
- ANKRA2 (ankyrin repeat family A member 2)
- EIF4A1 (eukaryotic translation initiation factor 4A1)
- ARHGAP15 (Rho GTPase activating protein 15)
- DPT (dermatopontin)
- GFPT2 (glutamine--fructose-6-phosphate transaminase 2)
- KDELR2 (KDEL endoplasmic reticulum protein retention receptor 2)
- ACTL8 (actin like 8)
- EPB41L2 (erythrocyte membrane protein band 4.1 like 2)
- SLC27A3 (solute carrier family 27 member 3)
- CTRB2 (chymotrypsinogen B2)
- PSMD4 (proteasome 26S subunit ubiquitin receptor, non-ATPase 4)
- HOXA11 (homeobox A11)
- C1QA (complement C1q A chain)
- QTGAL (queuosine-tRNA galactosyltransferase)
- ATF4 (activating transcription factor 4)
- EPS8L2 (EPS8 signaling adaptor L2)
- PSMC6 (proteasome 26S subunit, ATPase 6)
- HNRNPH2 (heterogeneous nuclear ribonucleoprotein H2)
- EIF5A (eukaryotic translation initiation factor 5A)
- AHNAK (AHNAK nucleoprotein)
- TLR4 (toll like receptor 4)
- ABHD4 (abhydrolase domain containing 4, N-acyl phospholipase B)
- EPS15 (epidermal growth factor receptor pathway substrate 15)
- NOLC1 (nucleolar and coiled-body phosphoprotein 1)
- COPZ2 (coat protein complex I subunit zeta 2)
- ASMT (acetylserotonin O-methyltransferase)
- GNL3L (G protein nucleolar 3 like)
- DHRS2 (dehydrogenase/reductase 2)
- BHMT2 (betaine--homocysteine S-methyltransferase 2)
- GNG11 (G protein subunit gamma 11)
- PVRIG (PVR related immunoglobulin domain containing)
- APMAP (adipocyte plasma membrane associated protein)
- GAS2 (growth arrest specific 2)
